Sub nbia features types molecular, PMC6469182 (Table1)
Homo sapiens, Enrichr library Table Mining of CRISPR Studies

Study: PMC6469182
Set type: hits from tables of published CRISPR screens

Genes (13):
COASY, C19orf12, PANK2, DCAF17, ATP13A2, AP4M1, CRAT, SCP2, REPS1, FA2H, PLA2G6, WDR45, GTPBP2
